Set: BRD-K89329876_-666_PC3_24.0_h_40.0_um
Species: Homo sapiens
Database: Harmonizome dataset LINCS L1000 CMAP Signatures of Differentially Expressed Genes for Small Molecules
Set type: small molecule perturbation
Association: gene-small molecule associations by differential expression of gene following small molecule perturbation
Measurement: gene expression by L1000 assay

Increased expression (12):
KIF20A, CXCL2, GIMAP6, CSGALNACT1, SLPI, CXCL1, MEST, LIMCH1, KIF5B, H2BC12, CD55, RUBCNL

Decreased expression (14):
1060P11.3 ADH1B AKR1C3 C1R C1S DCN DUSP11 HES1 IFI6 JAM2 LGALS3 PDGFRA PFN2 SPINK1
